Gene set: K562 TANESPIMYCIN 10NM 24H
Species: Homo sapiens
Database: Enrichr library Sciplex Drug Perturbation Signatures 2025
Set type: genes differentially expressed after treatment with a drug or compound
Resource: https://jaspar.elixir.no/

Up-regulated or higher (500):
EMC8, RPL37A, PCM1, TRAPPC9, INCENP, LDAH, NFIA, HECTD4, MUSK, PCGF6, CCT2, NEMF, SYAP1, HNRNPLL, ADD1, ADNP2, INO80, BPTF, STAT5B, ZZZ3, RAB6A, PUS7, SRRM1, ATG10, BST2,
ATF6, DCBLD2, FHIT, RAD51B, CUX1, RHOBTB3, RPS6, PROC, RRM1, CBFA2T2, RPS10, PHIP, USP54, PLCL1, POTEF, BZW1, SMG6, CENPC, HBG1, TAF15, CDH12, CDKAL1, NAP1L4, EPS15, RPL28,
CD47, NCOA1, AKAP10, COG6, ATM, MRPL42, RSRP1, UPF2, CUL4A, INTS1, SERPINH1, EXO1, DHX29, QTMAN, RPL15, GOLGA4, NF1, TNPO3, HIPK2, UBE2D3, SRFBP1, SUMF1, CDK6, FAM178B, SPC25,
ASXL2, BUB1B, IRF2BPL, ST3GAL3, RBM14-RBM4, H3-3B, H1-10, MIA3, GIGYF2, G3BP2, MTDH, SSH2, DDI2, CDK5RAP2, SIPA1L3, OGDH, UQCC1, NALF1, KPNB1, MGME1, CNOT1, RPS8, GOLGA2, MRPL18, HBA1,
ATG7, ADAM17, MTA3, HBG2, ZNF385A, RBM6, LRIF1, FRYL, RPS11, NUP107, SPG11, DNAJC8, ATF5, UBE2Q2, ABHD3, GFOD1, DOCK9, AFMID, OGA, SQLE, GPBP1L1, TLK1, ARHGAP4, NLRP1, BLM,
ERCC3, GEN1, TOP2A, LCOR, RAB40C, SRRM2, DSG2, BCAS3, KSR1, TBCE, TPT1, BHLHE40, PDS5A, NIBAN1, SCAI, C2CD2, PPP1R16A, KMT2C, TOP2B, BAZ1B, LNPK, MBOAT2, THADA, UBXN4, XRN1,
KDM5B, ANKRD13A, UBC, PKM, ELF2, TRIM24, CPSF6, ANKFY1, PTPRA, NBPF12, RPL36, DYRK1A, EEF2K, PPP1R12B, RPS23, CENPO, MAST2, DMXL1, VPS45, NFATC2, PCMT1, BRCA1, ADAM10, ATP2B1, SMC6,
LDLRAD3, RFT1, USP32, AKAP9, TULP3, EGLN3, ABCC1, SRPK1, TNIK, PTGES3, RERE, SNX13, ACYP2, UBB, ROCK1, SMARCC2, APOBEC3C, USP39, BMP2K, UBE2G1, DIAPH3, TFDP2, WIPF2, KNTC1, CARD11,
ENSA, HS3ST3A1, SHLD1, NCOR2, ZRANB3, SFMBT2, CBX5, CLYBL, RBBP6, MSI2, POLA1, HERC1, COPS2, COX6C, PSIP1, NBR1, PHF20, MAPKAP1, TBC1D22B, ERGIC2, DENND1B, USP45, CNST, CCDC50, NDUFAF6,
CHCHD3, STXBP5, TRAPPC8, RNF24, NR2C2, WNK1, UBE2R2, RPS6KB1, SAE1, FBH1, CCDC18, NUP98, ARHGEF12, HMGCS1, IGF2R, PRRC2B, UBN1, NCKAP1, CD46, RPN2, NCAM2, TBL1XR1, USP4, ZNF791, SMAD2,
MARCHF7, SERPINB1, PUM2, HSPA1A, CENPE, USP20, UBE2E1, LBR, GAB3, ZNF638, HSPD1, ZNF800, SF3B1, SUGP1, COA1, GBE1, TMEM184C, IMMP1L, MIB1, CDC14A, TFB1M, PRIM1, SMCHD1, POLA2, PHF3,
LEMD3, SERPINB6, TXNDC12, CCNY, TRA2A, UBE2K, REST, USP22, SASH1, INSIG1, HERC2, HSP90B1, GDNF, ANKIB1, FARS2, HOMER2, MEIOB, COPG2, NUP93, POLR1A, APBA2, CENPP, GOLM2, CHD4, KDELR1,
RSL24D1, EXOC6B, IGF2BP3, TFRC, CALR, NCAPG2, ROBO2, MTCL2, PTP4A2, PEAK1, EDEM3, GALNT15, SMAP2, RAP1A, ZCCHC7, SET, BAZ1A, JUP, BRIP1, RTCB, BBX, COX5B, TOPBP1, TM9SF3, SON,
NUDT3, PRKAR2B, ATXN2, SLC10A7, SCD, ZDHHC14, MRPL13, HNRNPU, PPP1R21, TBC1D5, NCAPG, TYW1B, PAN3, NSD2, CHTF8, EVI5, IGF2BP1, CPQ, MARCHF8, GCLM, HECTD1, NETO2, OLA1, MCM4, OXSR1,
ZBTB20, ARFGEF1, SSR2, GALM, ZC3HAV1, VPS41, EXOSC10, ANKS1A, EIF4G1, VWDE, ADGRB3, SMC4, KIAA0319L, TOP1, CADM2, NCAPD2, RPL14, BAZ2B, PWP1, CLPTM1, SNX14, MTF2, RNF213, EXT1, HSP90AB1,
KMT2A, THOC2, LRBA, MAP3K2, FAM222B, ERI3, LCORL, SEPTIN6, PHKB, RBMX, CDC73, ESRRB, MFSD11, GOLGA3, RNASE1, RPL37, NCOA6, C1RL, FNBP4, CSDE1, NUP133, RPLP1, ENOSF1, ZNF496, HSP90AA1,
KIF2A, TCF12, ST13, VEZF1, XPO1, PPA2, RHOA, SPIDR, ZMYM4, ZKSCAN1, CAPZB, VPS72, SRSF11, SNRPA1, MKI67, CYB5B, TSPAN5, LDLRAP1, SQSTM1, TRPM7, INVS, WWOX, CYSTM1, MEF2C, PMEPA1,
BCAS2, LRPAP1, WASHC4, FANCA, MPG, RALY, SLC71A2, PYCR2, CREM, TUBA1B, MIER1, ACOD1, TPR, PNISR, PDE7A, P4HA1, AFG2A, GNS, BICD1, MACO1, BRD4, HACD3, RPL7, CEP290, HMMR,
SERBP1, MCM5, ASPM, RPS6KA3, ACVR1, DYNLRB1, TRPC4AP, COX6A1, DIP2B, MANBA, KLHL27, IGSF1, TEX10, MMS19, HERC4, PTBP2, ZGRF1, RPLP2, VPS53, PRKRIP1, EIF4G3, MYDGF, LETMD1, GINM1, GRB2,
TPX2, DCAKD, GDA, QKI, RPS29, ITGB3BP, YEATS2, FBXO42, ELAVL1, ANKRD11, UBE4B, PTPN1, EMC7, MTR, BTF3L4, RPL19, CYCS, GOLIM4, PPIL2, EIF2AK1, IKBIP, NUP214, POU6F2, PABPC1, GMPS

Down-regulated or lower (499):
AAK1 ABCA7 ABCC4 ABHD5 ABL1 ACACA ACAP2 ACLY ACSL1 ACTN4 ADAMTS3 ADARB1 ADGRE2 ADGRE5 ADGRV1 AFF1 AGAP3 AGO2 AHDC1 AIG1 AK1 AK2 AK4 AKAP8 AKAP8L
ALDH1A2 ALG3 ANK1 ANKRD17 ANKRD27 ANTXR2 AP2S1 AP3B1 APLP2 ARHGAP11B ARHGAP18 ARHGAP6 ARID2 ARID3A ARIH2 ARL15 ARRB1 ASAP1 ASH1L ASNS ATG13 ATP2A2 ATP6V0A2 AXIN1 BCL2L1
BCR BFAR BMPR1A BNIP3L BOD1L1 BRAF BZW2 CALU CAMKMT CAMTA1 CANT1 CAPN1 CAPN2 CAPRIN1 CAVIN1 CBFA2T3 CCAR1 CCDC57 CCDC82 CCDC91 CCND3 CCSER2 CD2AP CD81 CDC42SE2
CDCP1 CDIN1 CDK13 CELF2 CERS6 CFAP161 CFLAR CLASP1 CLASRP CLCN7 CLIC1 CLIC4 CLTC CMBL CMIP CNKSR3 CNTNAP2 COG5 CPEB4 CREB5 CRTC3 CSNK2A2 CTBP2 CUL3 CUTA
CWC27 CYRIB DAPK1 DBF4B DCAF6 DDX5 DDX50 DENND1A DEPDC1B DFFA DHX15 DHX34 DIAPH1 DIS3L2 DLK1 DMD DNAJC1 DNAJC11 DNAJC2 DNAJC5 DNMT3B DNPEP DSCAM DYM DYNC1H1
EDARADD EEA1 EEF2 EFR3A EIF2B3 EIF2S2 EIF2S3 EIF3E EIF3H EIF3M ELOVL6 ENO1 ENPP3 EPB41 ERGIC1 ERI1 ESCO1 ETV6 EVL EXOC3L2 EYA3 EZH2 FAF1 FAF2 FAM117A
FAM13A FAM168A FAM171A1 FAM216A FBL FBXL13 FBXL20 FBXO22 FCHSD2 FKBP5 FLT1 FN1 FNDC3B FOSL1 FOXK2 G3BP1 GABRG3 GALNT2 GAPDH GAPVD1 GART GATAD1 GATAD2B GFPT1 GLB1
GLUL GMEB1 GMPR GNAQ GNGT1 GON4L GPHN GSE1 GSK3B GSPT1 GYPE GYS1 HADHA HDAC7 HEPH HIP1 HNRNPC HNRNPF HOOK3 HP1BP3 HPCAL1 HSPA5 ILRUN IMMP2L INPP4A
INTS9 IPO9 IST1 ITGA5 JAK2 JARID2 JMJD1C JUND KANK2 KANSL1 KATNIP KAZN KCTD11 KDM2B KHDC4 KIDINS220 KIF13A KIF21A KIF4A KLHL22 KLHL23 KRIT1 KRT19 KRT8 L2HGDH
LARP1 LARP1B LARP4B LATS1 LDLR LIN28B LIN9 LMBR1 LMNB1 LPIN1 LRCH1 LRRC61 LRRFIP2 LSM12 LUC7L LYN LYRM4 MACF1 MAP4 MAP7 MAPDA MARCHF3 MAST4 MBNL2 MCM9
MCPH1 MED13 MED15 MED27 MEIS2 METAP1 METTL16 METTL2A METTL2B MFGE8 MFHAS1 MICAL2 MLEC MLLT10 MLXIP MOB3B MRM2 MRPS18B MRTO4 MSN MTFR1 MTHFD1L MVD MYB MYO18B
MYO9B NAA50 NACC2 NAV1 NDUFV1 NEB NEBL NEDD4L NF2 NFXL1 NISCH NLK NMT1 NNT NOL4L NOL9 NONO NOP2 NPEPPS NR3C1 NR6A1 NRDC NUP155 NUP205 NUP62CL
OIP5 OSBPL2 OSBPL3 P2RX1 P4HB PCGF3 PCSK7 PDCD11 PDXDC1 PDXK PFDN1 PGK1 PGPEP1 PHC3 PHF21A PHLPP1 PI4KA PICALM PIEZO1 PIK3CB PITX1 PLD3 PLEKHM2 PLIN4 PLOD1
POGZ PPIB PPIP5K2 PPM1D PPP1R12A PPP2R2A PPP2R5E PPP6R3 PRAME PRDX2 PRKCA PRKCB PRKCSH PRKDC PRPF31 PSEN1 PSMA3 PSMD2 PSME4 PTCD3 PTGER3 PTK2 PTPN7 PTPRS QPCTL
RAB10 RAB11FIP1 RABEPK RABGAP1L RAI14 RANBP10 RAP1B RAPGEF1 RARS1 RCL1 REEP3 RELN REV3L RHBDD2 RHOC RHOH RNF216 RPL18 RPL22 RPL7A RPL7L1 RPRD1A RPRD2 RPS6KC1 RPSA
RRP1B RTF1 RTN4 RUFY1 RUVBL2 RYBP SAMD4A SBNO2 SCN9A SEC16A SEC31A SEMA4B SERGEF SETD2 SFXN5 SH2B3 SIK3 SINHCAF SLC16A1 SLC20A2 SLC25A13 SLC25A21 SLC25A37 SLC25A42 SLC25A43
SLC2A3 SLC39A3 SLC5A3 SLC6A6 SLC7A11 SLC7A6 SLCO2B1 SMC3 SMYD3 SNAPC4 SND1 SNRNP70 SOX6 SP100 SPOP SPRED2 SREK1 SRSF7 ST3GAL2 ST6GAL1 STIP1 STK40 STRN3 SUPT3H SUPT6H
SUSD1 SYNJ2 TAC4 TAF1D TAF2 TAOK3 TASP1 TBC1D7 TENT2 TET1 TET2 TFPI TGFB1 THOC7 TIMP1 TLN1 TM2D1 TMC6 TMEM184B TMEM63A TMEM63B TNKS TOGARAM1 TOMM70 TOX4
TPI1 TRIM27 TRIM28 TTLL10 TUBB6 TYK2 TYW1 UBA6 UBAP2 UBE2G2 UBE2L3 UBE3A UBL4A UBP1 UBR5 UNC13D USP12 USP15 USP24 USP6NL UTP14A VEPH1 VHL VKORC1L1 VMP1
VPS13B VPS35L WASF2 WDR59 WTAP XKR3 XPO7 XPR1 YES1 YME1L1 YTHDF3 YWHAB YWHAE ZC3HC1 ZDHHC20 ZFAND3 ZFPM2 ZMYND8 ZNF106 ZNF326 ZNF398 ZNF609 ZNF611 ZSCAN5A
